Gene list: LPAR3 knockdown 96h HEPG2
Species: Homo sapiens
Database: Enrichr library L1000 Kinase and GPCR Perturbations
Set type: genes differentially expressed after knockdown, knockout, mutation or overexpression of the named gene
Resource: https://clue.io/

Up-regulated or higher (300):
CSF1, CEP295, DNAAF1, SEC14L3, B3GALNT1, HNRNPA3P1, GJA3, CST2, CHKA, GNAT2, OR52A1, APOC1, KCNE2, HSPB3, APAF1, ACVRL1, BTAF1, TNNI3, UFC1, CSHL1, PSENEN, FLJ11292, FAM90A1, CORO1B, NRSN2,
GABRB1, TAC3, PRKCQ, GPR75, SRPK2, MAP1A, SPACA9, LOC100130331, SORBS3, CGGBP1, CCZ1, DSTNP2, CACNA1E, C2CD2L, CTNNB1, CHAT, ASCL3, SRR, GNG12, WNT3, SBNO1, PKD1L1-AS1, GPR88, CCDC40, NAALAD2,
MAGIX, NECTIN1, PCDHA9, PBOV1, SCAND2P, TOX4, TUB, OSBPL7, MBTD1, ASMTL-AS1, DUS2, SPATA1, PTGES3, ZNF440, ALOXE3, VPS53, NFKBIB, CRACDL, ZNF322P1, PAPSS2, FLJ42627, DNAH3, RASL12, UBE2B, GIMAP4,
NAP1L1, PDE6A, ERN1, RBM5, MMP17, FSCN3, IL12RB1, IGHG1, NGLY1, DCTN4, DMC1, RIOK3, PMFBP1, PIAS2, SLC24A2, ZNF770, NPAS2, TAS2R3, B4GALT1, EFHC2, DENND2A, RUFY3, STAM2, ZNF221, NPY2R,
PIK3R5, MIR600HG, CREB5, RAB8B, ZNF415, MIP, STAG3L1, AZGP1, ANP32A-IT1, FAM20B, STX8, KANSL3, PRSS21, TP53AIP1, PHF21A, ADARB2, UBA6, ZNF460, GRM3, DRICH1, KIR2DS4, BCO1, LOC100131298, SPIDR, TAS2R7,
ZNF177, RAB9A, PKD2L2, NEU3, ZNF10, NPY1R, CDH12, DLGAP1, SCRT1, SQOR, CSH1, USP46, SMAD2, CASP4, GDF3, COQ8B, KIAA0509, DIPK2B, OSGIN2, SP140L, FAM204A, LINS1, GATC, YEATS2, FKBP4,
FAM184A, GRM5, ZNF780B, ZNF471, NMI, GTF2H2B, NELL1, CAMK2A, ICOSLG, ACOXL, OR1D2, PLA2R1, IDS, CNGB1, CCN6, LLPH, WDR11, CFLAR, OR3A1, TLR2, BAIAP2L2, ST7, DDR1-DT, GP6, LHCGR,
FER1L4, PLIN2, CDC14B, SLC1A3, AJAP1, TRAF3, ELAVL1, TMEM144, KLF8, GEMIN8, CYRIB, TTLL5, FGFR1, WNT5A, HHLA2, SMG7-AS1, CD1C, RANBP17, MLLT1, B3GALT1, ZNF214, GJA5, RPS6KA6, CBL, NXPH4,
LOC100507164, HBP1, POU6F2, MAPKAPK5-AS1, FGF8, CYP46A1, GPLD1, YTHDF3, CNGA1, ADGRB3, MRS2, ROS1, OGA, GPR4, CDC42BPA, KLHL35, MS4A5, PRPS1L1, CSH2, CASP2, ONECUT1, DNM1, AHDC1, SNRPF, GYG2,
FGF21, LOC647070, MSL3, TOP3A, METTL8, RIN2, PHEX, LOC92249, ZNF287, ARHGAP28, TMEM74B, RASGRF1, VWA1, SLC7A10, PTTG1IP, KCND3, INSL6, WNT4, KRTAP9-9, CALM1, SNRNP70, CD27, RAB4B, RPL39L, LYRM2,
ANKS1B, GP5, OR10J1, DLG2, ATP8B3, FYN, SLC35F6, ELOVL5, PLA2G2F, GMPR2, SOX1, NPM1, FIG4, DDX5, NALF1, MATR3, CEP41, ITGB1, TIPRL, NAP1L3, HCG9, ZSCAN16, RRAGB, PCDHGA11, ZNF3,
KIF5A, RPGR, CYP2D6, MEX3C, TBL1Y, ZNF839, LOC51145, ELP6, PFDN4, RAB5A, ZNF224, SLC6A2, STK38, RBM15, PRKAG2, NR2C2, FAIM, CLASRP, DENND4C, LAMB4, CCDC144A, EFCAB11, NPVF, PTPRN2, PGAP4

Down-regulated or lower (300):
AAR2, AARS1, ACACA, ACTR1B, ADARB1, ADGRE5, AKR7A3, AP5S1, ASB13, ASB8, ASL, ATG12, ATP5MC3, B3GALT5, B4GALT2, BACE2, BBS7, BMS1, BORCS6, BRSK2, BTK, CALD1, CAPZB, CCDC134, CCDC25,
CCDC71, CCR6, CD1A, CDC25A, CDC27, CEMIP2, CHCHD3, CHRNB3, CIAPIN1, CISD1, CLDN16, COA1, COPS7B, COQ10B, COX16, CROCCP2, CRTC1, CRYBB3, CRYGA, CTDSP1, CWH43, CXADR, CZIB, DCAF7, DCAF8,
DDX19A, DDX28, DDX46, DHX38, DHX8, DIXDC1, DLEU1, DMPK, DNAAF5, DNAJC12, DNAJC22, DNAJC9, DNASE1, DNMT1, DNPEP, DUS1L, DYRK2, E2F4, EBP, EIF2AK1, ELMO3, ELOVL1, EPHX3, ESPL1, EXOSC9,
F2RL3, FAM149A, FAM234B, FASTKD2, FBXO42, FOXC2, GATA3, GDF15, GFOD3P, GGCX, GHSR, GLP1R, GLRA1, GMEB1, GOLIM4, GPC5, GPR45, GRHPR, GRIK5, GRTP1, GSC2, GTF3C1, GTPBP3, GUCA1B, GYPA,
GYPB, H2BC10, H2BC3, HAND2, HCN2, HCRT, HDAC7, HIF1A, HNF1A, HTR7, HTT, IDH1, IFI35, KCNA4, KCNH1, KCTD2, KDELR3, KIAA1614, KIAA1661, KIF18B, KIR2DS1, KLK15, KRT19P2, KRT38, KRTAP5-9,
LARP4, LCN2, LDAF1, LIMK1, LINC01565, LMO7, LOC100507424, LRP2BP, LRRC8E, MASP1, MCF2, MED8, MED9, MEPE, METTL13, METTL3, MFAP3, MGAT3, MIA2, MINDY2, MINK1, MKRN7P, MROH9, MRTO4, MTTP,
MUL1, MUTYH, MYOM1, NAA40, NAGA, NAGLU, NCAPH2, NCBP1, NDUFAF5, NEUROG3, NIN, NKX6-1, NME1, NOL11, NOL6, NOP16, NPAS1, NPRL3, NSMCE4A, NTN3, NUDCD3, NXPH3, OPRD1, OPRL1, OR2H2,
ORC5, OS9, OXA1L, P3H4, PACC1, PAPOLG, PARN, PCBP2, PCNT, PEG10, PFKFB2, PGM5, PGRMC2, PIAS1, PIGF, PIP4K2C, PLCG1, PLK4, POFUT2, PPAT, PPFIA4, PPT1, PRMT8, PRSS1, PRSS22,
PSME3, PSPN, PTGDR, RANBP10, RANGAP1, RASL10A, RAX, RECQL4, RIF1, RNF126P1, RNF40, RPAP3, RPIA, RPL18, RPL21, RPL22, RPL30, RPLP0, RPS20, RPS23, RPS4Y1, RPS6, RRP1, RSU1, S100A13,
SCLY, SCMH1, SDHB, SERGEF, SGSM3, SHBG, SIM1, SLC17A3, SLC1A5, SLC22A7, SLC23A2, SLC25A12, SLC25A42, SLC26A1, SLC26A10P, SLC30A1, SLC39A1, SLC4A2, SMG5, SMIM2, SNRPD1, SNX5, SPDL1, ST6GALNAC4, ST8SIA2,
ST8SIA4, STEEP1, SYP, SYT12, TBX6, TEDAR, TEX41, THNSL1, TIMM10B, TIMM8A, TJAP1, TLL1, TMEM151B, TMEM165, TMEM186, TMEM238L, TMEM8B, TMPO, TMPRSS11D, TNK2, TOLLIP, TOP3B, TRAP1, TRAV8-3, TRIB1,
TRIB3, TROAP, TSFM, TUBA3D, TUBD1, TUSC2, TXNRD2, UBAP2, UBFD1, UBL4A, UBR2, UBXN6, UPF1, UPK3A, USH1C, USH2A, USP39, VCP, WAC, WDR59, ZAP70, ZNF257, ZNF41, ZNF75D, ZNF821
